LJP006 MCF10A 24H-ZSTK-474-10
Homo sapiens, Enrichr library LINCS L1000 Chem Pert

Set type: genes differentially expressed after treatment with a drug or compound
Resource: https://clue.io/

Up-regulated or higher (134):
PLAAT3, SPAG4, DEFB1, ICAM3, TRIM8, LDOC1, RNASE1, H2BC5, EZR, TUBA1A, VNN1, PAPSS2, ZNF185, PSD3, APOD, SOX4, PIK3IP1, ABCC3, IDS, DAB2, EPAS1, TIMP2, RRAS, RPS6KA2, SPATA20,
ZNF277, SEC14L1, ANXA4, FTH1, CDKN1C, PDCD4, ADAM28, PBXIP1, RNASET2, ZC2HC1A, IL1R1, ANK3, SELENOP, PPL, CDKN1B, CREBL2, FEZ1, GALC, GRN, H2AC6, PLCB1, F2RL1, IFITM1, NOTCH2NLA, RELN,
LEPR, ORAI3, LGALS3, GPX3, GPNMB, MTSS1, SLC38A1, TFPI2, BTG1, CD55, JAG1, CFD, TFPI, RAB40B, DCN, NDRG1, ATP2B1, MYO6, NFE2L1, AKR1C2, FNBP1, ITGB4, IGFBP6, TXNIP, SLC67A1,
H2AC25, GABARAPL1, LAMP2, DEPP1, IGFBP7, ST6GALNAC2, SLC7A7, AHNAK2, VTCN1, CBLB, OPTN, KDM5B, FZD7, LXN, ITGBL1, GAA, FXR1, POLD4, EGFR, CIRBP, GSN, CAPN1, GULP1, EFNA1, SH3BGRL,
PNRC1, CXCR4, VAT1, CLU, WIPI1, ALDH6A1, C14orf132, ADIRF, TPP1, CNOT4, YPEL5, NPIPB3, ATP9A, KYNU, DNAJB2, IFI6, AHNAK, BNIP3L, LARP6, GPX4, AHR, ACKR3, AKR1C1, CCN5, CCNG2,
IGBP1, HBP1, SQSTM1, SCPEP1, SRGN, CDK19, GSE1, UCP2, TSC22D3

Down-regulated or lower (99):
BAZ1A, RFC3, PFAS, CXCL1, GINS1, RRP1B, MCM5, PLAC8, TSR1, YWHAB, BOP1, TFF3, EZH2, ZWINT, GBP1, FEN1, TYMS, MCAM, LIG1, USP1, SKP2, DKC1, RFC2, VRK1, DONSON,
MCM2, LMNB1, MCM6, FOSL1, ATAD2, NME1, IFRD2, UCK2, POLE2, WDR77, CEP55, PSAT1, GCH1, CSE1L, MYBL2, POLR3G, DBF4, TMEM97, SLIRP, UCHL5, SRM, C1QBP, GINS2, MYCBP, POLR3K,
ASF1B, NOP16, TIMELESS, SNRPB, LRIG1, HAT1, SFRP1, AURKB, RANBP1, RFC5, MCM7, CDC6, H2AZ1, MAD2L1, SHCBP1, PNP, CYCS, ABCF2, MELK, UBE2S, PRPF19, ODC1, RRM2, RRP15, BIRC5,
ANP32E, PHGDH, DTL, KIF18B, CDC7, RFC4, PCNA, LEF1, MCM3, DNAJA3, BAG2, MCM4, CTPS1, NUP98, PDSS1, EMG1, MCM10, SNRPE, SORD, TRIP13, PCLAF, NOP56, SDF2L1, NOLC1
